# LJP007 HT29 24H-KIN001-266-10

Organism: Homo sapiens
Source: Enrichr library LINCS L1000 Chem Pert
Set type: genes differentially expressed after treatment with a drug or compound
Resource: https://clue.io/

Up-regulated or higher (66):
PLPP3, SQSTM1, SPINT2, WFDC2, RAP1GAP, CP, SCPEP1, PLEK, MAGEA3, EBP, MAGEA6, SPINK1, STS, C2CD5, LPAR2, AFF1, DCN, NNMT, FN1, CTSZ, KRT19, FBP1, GDF15, MSN, ARHGAP29,
PHGDH, IGSF3, CHI3L1, LY75, PLAAT3, JUND, SFN, BEX1, CAPG, HMGCS1, MAOA, SCD, KRT14, DDX3Y, BZW2, TUBA1A, TIMP1, FOXO4, MXI1, CD24, MAPKAPK5, ARMCX6, CLIC4, GARS1, SH3BGRL,
GALNT6, PLEKHA5, ARMCX3, WIPI1, CA12, SGK1, NEAT1, AGR2, MID1IP1, TMC5, INSIG1, AHR, SRC, NUPR1, RPS4Y1, LDLR

Down-regulated or lower (44):
AKR1C1, AKR1C2, ALDH5A1, BPHL, CCR2, COL18A1, CRIP2, CST7, CYTL1, DKK3, ELP1, GINS2, GRIA2, HBB, HS3ST3A1, ID1, MNAT1, MSH6, NGRN, NPY1R, NQO2, NR2F2, NR4A2, PARP2, PCDH9,
PCSK1, PDLIM3, PFKFB3, PLN, PPIF, PRDX2, PRF1, PSMA4, PXMP2, RAD23B, RGS2, RPP40, RPS5, SCRG1, SORD, TFPI2, TUBB2A, TUBB2B, XIST
